Organism: Homo sapiens
Source: Harmonizome dataset Tahoe Therapeutics Tahoe 100M Perturbation Atlas
Set type: drug perturbation
Association: gene-drug perturbation associations by differential expression of gene following drug perturbation
Measurement: gene expression by RNA-seq

Increased expression (100):
- ITGB1 (integrin subunit beta 1)
- LAMB3 (laminin subunit beta 3)
- RPS3 (ribosomal protein S3)
- LPP (LIM domain containing preferred translocation partner in lipoma)
- SET (SET nuclear proto-oncogene)
- EEF2 (eukaryotic translation elongation factor 2)
- UBR5 (ubiquitin protein ligase E3 component n-recognin 5)
- PRRC2A (proline rich coiled-coil 2A)
- RPS12 (ribosomal protein S12)
- CALD1 (caldesmon 1)
- DNAJC5 (DnaJ heat shock protein family (Hsp40) member C5)
- EIF3H (eukaryotic translation initiation factor 3 subunit H)
- FMNL2 (formin like 2)
- EIF4H (eukaryotic translation initiation factor 4H)
- SRRM2 (serine/arginine repetitive matrix 2)
- WDR43 (WD repeat domain 43)
- PPP1R15A (protein phosphatase 1 regulatory subunit 15A)
- NDRG1 (N-myc downstream regulated 1)
- MYH9 (myosin heavy chain 9)
- HUWE1 (HECT, UBA and WWE domain containing E3 ubiquitin protein ligase 1)
- CHD1 (chromodomain helicase DNA binding protein 1)
- OGA (O-GlcNAcase)
- SF3B1 (splicing factor 3b subunit 1)
- RPL3 (ribosomal protein L3)
- NUP58 (nucleoporin 58)
- ANO6 (anoctamin 6)
- BHLHE40 (basic helix-loop-helix family member e40)
- TRIO (trio Rho guanine nucleotide exchange factor)
- EEF1A1 (eukaryotic translation elongation factor 1 alpha 1)
- PTMA (prothymosin alpha)
- WAC (WW domain containing adaptor with coiled-coil)
- STAT1 (signal transducer and activator of transcription 1)
- PRRC2C (proline rich coiled-coil 2C)
- RBM26 (RNA binding motif protein 26)
- CALR (calreticulin)
- MACF1 (microtubule actin crosslinking factor 1)
- HNRNPA1 (heterogeneous nuclear ribonucleoprotein A1)
- SFPQ (splicing factor proline and glutamine rich)
- HNRNPA2B1 (heterogeneous nuclear ribonucleoprotein A2/B1)
- RPL7 (ribosomal protein L7)
- MCL1 (MCL1 apoptosis regulator, BCL2 family member)
- ACTN1 (actinin alpha 1)
- TTR (transthyretin)
- EIF4B (eukaryotic translation initiation factor 4B)
- ZNF292 (zinc finger protein 292)
- RSRC2 (arginine and serine rich coiled-coil 2)
- CAMTA1 (calmodulin binding transcription activator 1)
- RACK1 (receptor for activated C kinase 1)
- FHL2 (four and a half LIM domains 2)
- IGF2BP2 (insulin like growth factor 2 mRNA binding protein 2)
- NFAT5 (nuclear factor of activated T cells 5)
- FNDC3B (fibronectin type III domain containing 3B)
- CNOT1 (CCR4-NOT transcription complex subunit 1)
- BIRC6 (baculoviral IAP repeat containing 6)
- ATP13A3 (ATPase 13A3)
- HSPA8 (heat shock protein family A (Hsp70) member 8)
- NCKAP1 (NCK associated protein 1)
- PSME4 (proteasome activator subunit 4)
- SBF2 (SET binding factor 2)
- VCL (vinculin)
- PIAS2 (protein inhibitor of activated STAT 2)
- CUL3 (cullin 3)
- PCBP2 (poly(rC) binding protein 2)
- KDM6A (lysine demethylase 6A)
- CLTC (clathrin heavy chain)
- IQCJ-SCHIP1 (IQCJ-SCHIP1 readthrough)
- AP2B1 (adaptor related protein complex 2 subunit beta 1)
- ERO1A (endoplasmic reticulum oxidoreductase 1 alpha)
- RPS2 (ribosomal protein S2)
- KIF5B (kinesin family member 5B)
- ASXL1 (ASXL transcriptional regulator 1)
- HIVEP2 (HIVEP zinc finger 2)
- GAPVD1 (GTPase activating protein and VPS9 domains 1)
- RPL37A (ribosomal protein L37a)
- NAMPT (nicotinamide phosphoribosyltransferase)
- FOXO3 (forkhead box O3)
- CEP250 (centrosomal protein 250)
- RPS17 (ribosomal protein S17)
- SPTAN1 (spectrin alpha, non-erythrocytic 1)
- SAMD4A (sterile alpha motif domain containing 4A)
- KMT2E (lysine methyltransferase 2E (inactive))
- YTHDC1 (YTH N6-methyladenosine RNA binding protein C1)
- CELF1 (CUGBP Elav-like family member 1)
- NR6A1 (nuclear receptor subfamily 6 group A member 1)
- ANKRD11 (ankyrin repeat domain 11)
- PRPF40A (pre-mRNA processing factor 40A)
- USP9X (ubiquitin specific peptidase 9 X-linked)
- NPM1 (nucleophosmin 1)
- SRSF11 (serine and arginine rich splicing factor 11)
- BIRC2 (baculoviral IAP repeat containing 2)
- FHIP1A (FHF complex subunit HOOK interacting protein 1A)
- FAM91A1 (family with sequence similarity 91 member A1)
- SMTN (smoothelin)
- CSNK2A2 (casein kinase 2 alpha 2)
- PHC2 (polyhomeotic homolog 2)
- RBPJ (recombination signal binding protein for immunoglobulin kappa J region)
- YBX1 (Y-box binding protein 1)
- PDIA6 (protein disulfide isomerase family A member 6)
- LRBA (LPS responsive beige-like anchor protein)
- USP24 (ubiquitin specific peptidase 24)

Decreased expression (100):
GAPDH, ACTG1, SMURF2, ZNF438, NAV3, HSPA5, RPS6, ABL2, EXT1, TIMP1, POTEF, UPP1, ANTXR2, EGR1, RPL7A, IMMP2L, HSP90AA1, FUS, RPL8, C2CD2, NABP1, RPL28, MAP1LC3B, ASNS, FRMD4A,
ITPR2, PHLDA1, TXNRD1, IFI16, IARS1, MSANTD3, SUPT3H, FUBP3, FKBP15, SHANK1, ERC2, FAF1, ARHGAP22, RPLP2, PFN1, HMGA1, CALM1, RPL38, IRF2BP2, TAF15, SHC1, MAPKAP1, CHCHD2, TMSB10, ADAMTS6,
PPP1CC, RRBP1, MYL12A, UAP1, UBXN4, RBBP6, AK1, PDIA3, VPS13B, CAMK1D, RALGAPA1, ZBTB38, CSNK1E, MON2, ANKIB1, RAB7A, ZNF638, DGKH, ARHGEF10, LY6E, PKM, DDX18, FTL, GPHN, STAU2,
RPLP1, RPS15, SPRY4, RPLP0, AHI1, LARS1, G0S2, CRK, TAOK1, AAK1, RPL39, ITFG1, MX2, VTI1A, FNDC3A, CASP4, EIF4G3, CACNA2D1, HLA-A, CD44, ANKLE2, DLC1, POLR2A, S100A11, SIPA1L1

Gene list: Berbamine (dihydrochloride)_RKO
Berbamine (dihydrochloride) perturbation in RKO cell line (Tahoe Therapeutics)
